Organism: Homo sapiens
Source: Harmonizome dataset CM4AI KOLF21J CRISPRi Gene Perturbation Atlas
Set type: gene perturbation
Association: gene-gene perturbation associations by differential expression of gene A following perturbation of gene B
Measurement: gene expression by RNA-seq

Increased expression (251):
TNFRSF18, C3AR1, RASGRP3, ACSL5, MTTP, SIRPB2, TRPC6, SLC26A7, SLC52A1, OR2A42, ZFP57, NPPB, ST6GALNAC1, MS4A4E, SCN10A, SEPTIN14, TTC22, CFAP53, ODAD1, TTLL2, CD209, FAM153A, MUC20, HBZ, CYP4A11,
HES7, SHE, BTC, HEATR9, B3GNT9, SYCP2, SLC6A7, MAP3K7CL, SLC5A7, MPL, FGD2, IL2RB, ZAR1L, HORMAD1, OSGIN1, TNFSF10, GPR26, TDRD6, MYOM3, BRICD5, SLC39A5, CD3D, POSTN, RSPO1, ASB10,
CASP4, ADAD2, PRSS35, C8orf48, CXorf65, C9orf152, SLC15A5, FETUB, PTGER4, DRC5, EIF2S3B, ERVW-1, TMOD4, MT3, ZAR1, NHLRC4, ADGRG3, BNC1, FFAR1, FIMP1, PHF24, SPMIP7, EXOC1L, LY6S-AS1, LINC02268,
NHERF4, LOC124903372, SMIM45, C20orf204, SMIM43, MPIG6B, LORICRIN, PKD2L1, IFIT1B, KLRF1, SLC45A2, AWAT1, TACSTD2, ZIC4, ANXA10, DAO, TUBA3D, RLBP1, ELAVL3, CDKN2A, UTS2, WNT16, UGT2B4, GATA6, PXDC1,
ABCB11, COX8C, NPIPB8, GDF6, PNPLA1, PLEK2, FPR1, ACKR3, LRTM2, CSTA, TNR, CDHR4, WFDC6, WFDC9, TMEM204, POU2AF1, CGB1, DNAH12, RGS11, AKR1B15, ACKR1, FZD1, MAPK15, DEFB116, CIDEA,
ONECUT3, C17orf107, APOH, GAL3ST2, APBB1IP, VWA3A, GCGR, MOBP, TYR, TSPAN16, RIPK3, CITED1, LAMB3, GJC2, VMO1, BCL2L15, SLC38A3, UBXN10, TEX19, KIAA1210, SST, CHIT1, PTPN20, TPPP3, CLEC9A,
SPHKAP, NR5A1, PHACTR3, GRAP2, NMUR2, PPP1R3A, LCP2, ABCA4, NR4A2, LY6G5C, PMCH, OR6B1, PASD1, TMEM88, GPRC5D, CLEC2B, SSX3, CLCA1, MT1M, TP53TG5, SP6, OR14A16, TPPP, FUT3, CMPK2,
PRRX1, OVCH1, PSPN, PROKR2, BRME1, RGS8, VIM, GLB1L3, SLC67A1, NDUFA3, NQO2, TSPAN2, AGMO, PSKH1, PODNL1, APBB3, C6orf163, ACP3, ACE, MANSC4, BMP8A, ENTREP1, SLC9D1, DNAJC1, CTNNBL1,
STC2, ADAM19, PHLDB1, NBPF19, RNF8, JAZF1, TENT5D, LRRC43, KCNJ10, CFAP74, MS4A6E, GPR146, DEFB134, ARSL, ARHGEF10L, LMNB2, ST3GAL2, PROK2, FAM178B, ALDH1L2, RASL11A, TOMM5, ADARB2, GALK1, TMEM14A,
KCTD6, CDK6, MYL6, TMEM70, PSTPIP2, UBTD1, SLC25A3, PAICS, DEPDC5, SAMD13, RAI2, SUCLG1, ALDH3A2, TRAPPC13, PDPN, TMEM140, ZSCAN2, TSPAN15, MACIR, UBAP1L, YARS2, SORCS1, NDUFA9, XPA, ASB14,
ATP12A

Decreased expression (134):
- CDH15 (cadherin 15)
- SAP25 (Sin3A associated protein 25)
- TP53INP2 (tumor protein p53 inducible nuclear protein 2)
- GPRASP3 (G protein-coupled receptor associated sorting protein family member 3)
- SPACA9 (sperm acrosome associated 9)
- ZNF319 (zinc finger protein 319)
- MSH4 (mutS homolog 4)
- SYCP3 (synaptonemal complex protein 3)
- MROH5 (maestro heat like repeat family member 5 (gene/pseudogene))
- ABHD15 (abhydrolase domain containing 15)
- NANOS2 (nanos C2HC-type zinc finger 2)
- SPDYE17 (speedy/RINGO cell cycle regulator family member E17)
- NGFR (nerve growth factor receptor)
- MEOX2 (mesenchyme homeobox 2)
- CCDC17 (coiled-coil domain containing 17)
- PCDHA5 (protocadherin alpha 5)
- GJB3 (gap junction protein beta 3)
- CELA2B (chymotrypsin like elastase 2B)
- RNF128 (ring finger protein 128)
- ITPRID1 (ITPR interacting domain containing 1)
- BTBD19 (BTB domain containing 19)
- LKAAEAR1 (LKAAEAR motif containing 1)
- GPAT3 (glycerol-3-phosphate acyltransferase 3)
- SDS (serine dehydratase)
- ITGA10 (integrin subunit alpha 10)
- H3-7 (H3.7 histone (putative))
- SERF1B (small EDRK-rich factor 1B)
- KCNE5 (potassium voltage-gated channel subfamily E regulatory subunit 5)
- PTCH2 (patched 2)
- STK11 (serine/threonine kinase 11)
- ARRDC3 (arrestin domain containing 3)
- BBS2 (Bardet-Biedl syndrome 2)
- TXNIP (thioredoxin interacting protein)
- FBLIM1 (filamin binding LIM protein 1)
- HPS1 (HPS1 biogenesis of lysosomal organelles complex 3 subunit 1)
- NUP133 (nucleoporin 133)
- SPDYE21 (speedy/RINGO cell cycle regulator family member E21)
- LAMA4 (laminin subunit alpha 4)
- TMEM253 (transmembrane protein 253)
- ECT2L (epithelial cell transforming 2 like)
- CBX4 (chromobox 4)
- OR4D1 (olfactory receptor family 4 subfamily D member 1)
- MSC (musculin)
- SMYD2 (SET and MYND domain containing 2)
- ZNF823 (zinc finger protein 823)
- TSGA10 (testis specific 10)
- CYBC1 (cytochrome b-245 chaperone 1)
- ARHGAP30 (Rho GTPase activating protein 30)
- LACTB2 (lactamase beta 2)
- ENGASE (endo-beta-N-acetylglucosaminidase)
- SEPTIN5 (septin 5)
- UNC93B1 (unc-93B1 regulator of TLR signaling)
- RBM25 (RNA binding motif protein 25)
- POLG (DNA polymerase gamma, catalytic subunit)
- TFG (trafficking from ER to golgi regulator)
- SYS1 (SYS1 golgi trafficking protein)
- TPBG (trophoblast glycoprotein)
- CRISPLD2 (cysteine rich secretory protein LCCL domain containing 2)
- PPAN (peter pan homolog)
- ZNF660 (zinc finger protein 660)
- KIF2C (kinesin family member 2C)
- LARP1B (La ribonucleoprotein 1B)
- GIPC2 (GIPC PDZ domain containing family member 2)
- SSX2IP (SSX family member 2 interacting protein)
- MDH1B (malate dehydrogenase 1B)
- FRS3 (fibroblast growth factor receptor substrate 3)
- SLC5A5 (solute carrier family 5 member 5)
- CD320 (CD320 molecule)
- MED12L (mediator complex subunit 12L)
- SMYD4 (SET and MYND domain containing 4)
- LMO2 (LIM domain only 2)
- FGF22 (fibroblast growth factor 22)
- TAMALIN (trafficking regulator and scaffold protein tamalin)
- PAIP2 (poly(A) binding protein interacting protein 2)
- SERPINB9 (serpin family B member 9)
- ENTPD5 (ectonucleoside triphosphate diphosphohydrolase 5)
- NAPB (NSF attachment protein beta)
- PTDSS1 (phosphatidylserine synthase 1)
- BDNF (brain derived neurotrophic factor)
- CDCP1 (CUB domain containing protein 1)
- RABL6 (RAB, member RAS oncogene family like 6)
- UBP1 (upstream binding protein 1)
- ZNF320 (zinc finger protein 320)
- SDR42E2 (short chain dehydrogenase/reductase family 42E, member 2)
- TSPEAR (thrombospondin type laminin G domain and EAR repeats)
- HUS1 (HUS1 checkpoint clamp component)
- PKDCC (protein kinase domain containing, cytoplasmic)
- SLFNL1 (schlafen like 1)
- TCEAL1 (transcription elongation factor A like 1)
- TLE1 (TLE family member 1, transcriptional corepressor)
- HADHB (hydroxyacyl-CoA dehydrogenase trifunctional multienzyme complex subunit beta)
- P2RY1 (purinergic receptor P2Y1)
- QTRT2 (queuine tRNA-ribosyltransferase accessory subunit 2)
- PES1 (pescadillo ribosomal biogenesis factor 1)
- IKBKB (inhibitor of nuclear factor kappa B kinase subunit beta)
- KLHL5 (kelch like family member 5)
- RAB5C (RAB5C, member RAS oncogene family)
- ALG11 (ALG11 alpha-1,2-mannosyltransferase)
- LDLR (low density lipoprotein receptor)
- HNRNPC (heterogeneous nuclear ribonucleoprotein C)
- RAB22A (RAB22A, member RAS oncogene family)
- MLYCD (malonyl-CoA decarboxylase)
- NLRC5 (NLR family CARD domain containing 5)
- PLEKHG2 (pleckstrin homology and RhoGEF domain containing G2)
- ZNFX1 (zinc finger NFX1-type containing 1)
- RESF1 (retroelement silencing factor 1)
- DNAJB6 (DnaJ heat shock protein family (Hsp40) member B6)
- EFCAB13 (EF-hand calcium binding domain 13)
- TFAP2C (transcription factor AP-2 gamma)
- RABGAP1 (RAB GTPase activating protein 1)
- SERPINH1 (serpin family H member 1)
- SOX11 (SRY-box transcription factor 11)
- XPOT (exportin for tRNA)
- DNTTIP2 (deoxynucleotidyltransferase terminal interacting protein 2)
- MACO1 (macoilin 1)
- RPTOR (regulatory associated protein of MTOR complex 1)
- KCTD19 (potassium channel tetramerization domain containing 19)
- TRIM69 (tripartite motif containing 69)
- BCLAF1 (BCL2 associated transcription factor 1)
- SIRT4 (sirtuin 4)
- PAMR1 (peptidase domain containing associated with muscle regeneration 1)
- H4C4 (H4 clustered histone 4)
- GLA (galactosidase alpha)
- SSR1 (signal sequence receptor subunit 1)
- GOLM1 (golgi membrane protein 1)
- ISOC2 (isochorismatase domain containing 2)
- WSB2 (WD repeat and SOCS box containing 2)
- FEN1 (flap structure-specific endonuclease 1)
- SLC2A12 (solute carrier family 2 member 12)
- ZNF33B (zinc finger protein 33B)
- LAMTOR2 (late endosomal/lysosomal adaptor, MAPK and MTOR activator 2)
- RNF34 (ring finger protein 34)
- UBE2Z (ubiquitin conjugating enzyme E2 Z)
- CPNE4 (copine 4)

Set: MARS2
methionyl-tRNA synthetase 2, mitochondrial. This gene produces a mitochondrial methionyl-tRNA synthetase protein that is encoded by the nuclear genome and imported to the mitochondrion. This protein likely functions as a monomer and is predicted to localize to the mitochondrial matrix. Mutations in this gene are associated with the autosomal recessive neurodegenerative disease spastic ataxia-3 (SPAX3). [provided by RefSeq, Apr 2014] (NCBI Entrez Gene Database, 92935)
